# A549 SORAFENIB TOSYLATE 100NM 24H

Organism: Homo sapiens
Source: Enrichr library Sciplex Drug Perturbation Signatures 2025
Set type: genes differentially expressed after treatment with a drug or compound
Resource: https://jaspar.elixir.no/

Up-regulated or higher (500):
HSPA4, MAP3K1, HSD17B12, ATAD5, SCAPER, ANKS6, SMG1, ANKRD12, PYGL, NUF2, TBC1D8, MARK3, TYW1B, MAP3K14, EDN1, RAB3B, FAT1, SLC15A4, PSMB5, TACC2, CTPS2, SON, UHRF2, KPNA3, ZEB1,
AK1, MGST1, ZNF45, ACSL3, SLMAP, RBFOX3, ABTB3, NBEAL1, H3-3B, GRB2, AKR1C2, VASP, MTREX, ANKLE2, CNOT10, SBF2, THADA, NRXN2, CEP128, TAGLN2, NCOA6, ORAI2, RANBP2, EIF2B3, WDR43,
ANO6, HNRNPA2B1, MTMR9, RTCB, HSP90B1, KDM5A, CLASRP, LYN, TDRD7, SCRN1, PCCB, UTRN, KIF3B, PNPT1, ENO1, RFWD3, DST, AKR1B10, GCLC, TMLHE, SPIDR, DPYSL2, RNPEP, AGO2, PON3,
RASAL2, ACIN1, PSMC4, KDELR1, OSBPL3, CKAP4, H1-3, MTA3, SLC31A1, EPAS1, ATAD2, MARK2, MYO1E, SNRPB, RNFT2, FUCA2, PRDX1, CTPS1, TUBA1B, ZNF37A, PLCD3, RPL23A, UIMC1, ETV4, CTSD,
TOR1AIP2, CEACAM6, CTSL, PACSIN2, MSL2, TBL1XR1, ANGPT1, AGPS, LRP6, ZNF800, TBC1D14, UBE2R2, S100A6, ABHD18, SMG7, LDHA, NCOA3, ARHGAP11B, CACNA2D1, DHDDS, ALDH9A1, PPP3CA, FHIP1B, NIPBL, PUM1,
BASP1, RBBP6, TNFRSF1A, NFIB, UBR3, SUMF2, MAPKAP1, GAPDH, NRCAM, TTLL10, EIF1AX, AKR1B1, DDX10, TPD52L1, TBC1D4, RPN1, RNF13, LARGE1, CHCHD3, AGL, PSMF1, YWHAE, BCL2L1, KRT18, PTMA,
THOC2, S100A4, DENND5A, VWA8, FOXM1, PTER, SERPINA2, BUD23, CCT7, SLC19A1, PIK3CB, TMEM230, U2SURP, SPATA20, RPS8, WDPCP, BRCA1, PTPRM, CUX1, HJURP, COPZ1, DCTN4, FKBP3, BID, ECT2,
DDX23, MPG, SACS, TSR1, GAS2L3, SZRD1, ZRANB3, TRRAP, AP1S3, NDUFAB1, IARS2, HACD3, ALG14, SLC11A2, PSMD12, RSU1, ZZEF1, TRIP12, CCT3, BRD4, POLK, EGLN1, CENPF, ANKRD10, THUMPD3,
TNFRSF10A, TUBB, ZNF567, USP32, TTC3, RPS15, PAWR, GNPDA1, SREBF1, CD81, ALDH3A1, PFN1, PTPRJ, ITCH, SLC25A29, CEMIP, PHF14, HNRNPUL1, REPS1, SLC23A1, C1GALT1, SERTAD2, ADGRG6, PCDHB16, ATG16L1,
ESYT2, RNF115, CHD8, PRSS23, CMTM4, CDK6, ABCC2, ST3GAL1, ZFP91, PPRC1, ACLY, MRPS34, PIGL, TRIM16, ARHGAP21, NF1, CREBBP, ACTN4, MCMBP, SETX, HNF1B, FLNB, CENPP, MTR, TMEM245,
DIAPH1, ATP5MF, LAMA5, GRAMD1B, RPL7L1, PDE7B, VCP, PRKD1, NAA10, UBAC2, GSTP1, PRR12, RYBP, ZNRF3, ANKRD33B, TAOK1, KIAA1671, PAICS, CERS6, MBNL1, DGKG, TNRC18, BMP6, CD24, PIF1,
BRIX1, PHGDH, PACS1, S100A10, TBX18, SLC30A5, ATXN10, HSPA4L, MAVS, MED13L, MAML2, ATP2B1, COL5A2, XXYLT1, ANKRD13C, EIF4G1, PKM, MMAB, CYB5R3, QSER1, TPI1, ROCK2, TPX2, COP1, SLC12A2,
RAD51B, RAB10, PON2, CTBP1, FNDC3B, NAT8, SMARCC2, PRPF38B, SSR4, RBMX, AAK1, CD151, IARS1, IGFBP6, EPHX1, DTYMK, KLF7, GLI2, SNX4, LRP11, ABL1, MAML3, C5, KIF14, HSPB1,
EMC10, PITPNA, HSP90AA1, TRAPPC13, FBL, GLYR1, GPX2, ACACA, NEMF, SLC7A5, RSPO3, NUDT5, BORCS5, PDE8A, STK24, ARL4C, SCLT1, USP15, MAP2K1, TMEM135, ANP32A, NT5C2, KPNB1, ABHD12, GATAD2A,
PRAG1, CD99L2, KDM6A, RAPGEF2, KPNA4, PTMS, CCDC6, EGFR, MAP7, JUP, FAM168A, KIF13B, ZFYVE28, CENPK, OAS1, NR6A1, PLCH1, FBXW7, SCD, TOMM70, RAB11FIP1, SAMD5, RSL1D1, LURAP1L, PLEKHB2,
ARHGAP18, SPG7, BICD1, IGF1R, ANKH, NRDC, ANKS1B, DLG5, PCSK5, DHX9, TMSB4X, CUEDC1, ABCC1, EFNA5, TXN2, ZFHX3, PSMD1, ESCO1, FEN1, GPR135, PMS1, MCM7, GALE, RNASE12, CCDC142,
CD320, KHSRP, ZFYVE9, BSG, NHSL1, NEIL3, MYOF, ATE1, BRMS1L, NADK, HNRNPU, MIEN1, IMMP2L, ARHGEF11, MRPL1, SYT1, ANKRD18B, MED14, CELSR1, MCU, SLC25A17, FAF1, PLA2G4A, CCND3, TMSB10,
FRYL, OSBPL10, PCNT, UHMK1, EIF4A3, SUGP2, SLC35B1, MED12, AMBRA1, EXOC6B, BTBD9, ERBIN, SLC9A2, BCAS4, GANAB, LIN52, KRT8, ACER3, REST, DZIP3, MGST3, COA4, PDE4B, TFB1M, ARHGEF12,
PSMD14, UBTF, ZFC3H1, ARL2, CYRIB, CEMIP2, HIVEP1, SAMD8, MYPOP, CPLX2, NPAS2, TRAPPC9, CTCF, ACTR1A, APP, FUS, CYP4F11, XRCC2, TAPBP, HEBP2, PIGN, STIM1, GALNT10, LASP1, CRPPA,
SRPK1, EIF4B, EXOSC10, PLIN3, IREB2, UGDH, LAMP2, IDH1, TGIF1, UQCRFS1, ANO10, PRDX5, TAX1BP1, G3BP1, ADCY9, TK1, TEAD1, COPB1, RTN4, IGSF1, TXNDC12, AKR1C3, AHI1, CCNY, ANXA1

Down-regulated or lower (500):
AACS, ABCC3, ABCC4, ACAP2, ACBD3, ACBD6, ACTG1, ACTN1, ACTR2, ACTR3, ADAM17, ADD3, ADIPOR2, ADNP2, ADPGK, AHNAK, AHNAK2, AKAP10, AKAP12, AKT3, ALDH2, ALDH3B1, ANKIB1, ANTXR1, ANXA2,
ANXA4, AP2S1, AQR, ARF4, ARHGAP26, ARHGAP5, ARHGEF28, ARID2, ARL15, ASAP1, ASCC3, ASPH, ASPM, ATP2A2, ATP6V0A1, ATRN, ATXN3, ATXN7L1, BAIAP2L1, BCAS3, BICC1, BICRAL, BIRC6, BMERB1, BMPR1B,
BMPR2, BRWD1, C1RL, CACNA1D, CALD1, CAMK2D, CAMKMT, CAP1, CARHSP1, CASK, CD109, CDC123, CEACAM1, CEP112, CEP95, CFAP36, CHKA, CIB1, CLASP1, CLDN1, CLIP2, CLMN, CLTC, CLU, CMIP,
CNKSR3, CNTN1, CNTNAP3B, COG4, COG7, COL4A4, COL4A5, COMMD1, COPA, CORO1C, CP, CPLANE1, CRIM1, CRTC3, CSNK1A1, CSTPP1, CTSB, CUL3, CYSTM1, DAPK1, DCBLD2, DCDC2, DCP1A, DDX52, DDX56,
DENND1B, DHRS3, DHX32, DHX57, DIAPH2, DIAPH3, DLGAP4, DNAAF9, DNAH14, DNAJA3, DNAJC7, DOCK5, DPY19L1, DSG2, DSTN, DUSP16, DYNC2LI1, EEIG1, EHBP1, EIF2A, EIF2AK2, EIF2AK3, EIF3K, EIF5B, ELMO1,
ELP3, EML2, EMP2, EPB41L2, EPC1, EPS8, ERC1, ERC2, ERRFI1, ETV6, EXT1, EZR, FAM107B, FAM13A, FAM177A1, FARP1, FBXL17, FBXL18, FBXL2, FBXL20, FBXO11, FBXW11, FCHSD2, FER, FGA,
FGB, FGD6, FGG, FGL1, FHIT, FILIP1, FKTN, FLNA, FN1, FNDC3A, FOSL1, FOXJ3, FOXP1, FRAS1, FRMD5, FRS2, FTL, FYCO1, GAREM1, GCC2, GCNT2, GFPT1, GIGYF2, GIPC1, GLG1,
GLS2, GMDS, GNB1, GNG12, GOLGA4, GPATCH8, GPCPD1, GPD2, GPRIN3, GRAMD1A, GSK3B, GSR, HDLBP, HIP1, HM13, HNRNPL, HRNR, HSPA5, HSPA9, IER3, IFT43, IL6ST, INHBB, INSR, IQGAP2,
IST1, ITFG1, ITGB1, JARID2, JDP2, KDM4C, KDM5B, KIAA0319, KIF13A, KIF1B, KIF5B, KIFC3, KMT2C, KMT2D, KRT7, KTN1, KYNU, LAMB1, LARP1, LCLAT1, LDLR, LETMD1, LGR4, LIMD1, LITAF,
LLGL2, LMNA, LMTK2, LNPEP, LONP2, LRMDA, LRRFIP1, LRRK1, LSM14A, LTBP1, LYRM4, MACF1, MACROD2, MACROH2A1, MAGI3, MAN2A1, MAP2K4, MAP3K2, MAP3K20, MBTD1, MDM2, MED13, METTL16, MGAT5, MIS18BP1,
MORF4L1, MPHOSPH9, MRPL13, MSH3, MSI2, MSN, MTHFD1, MTUS1, MUC5AC, MUC5B, MYADM, MYDGF, MZT2B, NAMPT, NBEA, NCAPG2, NCKAP1, NECTIN2, NEDD4, NFATC3, NFE2L1, NFX1, NINL, NKIRAS2, NPLOC4,
NQO1, NR2C1, NR3C1, NR4A1, NR4A2, NRP1, NT5DC1, NTN4, NUCB1, NUP160, NUP98, NVL, OGA, OGT, OPA3, ORC3, OSBP2, P4HB, PAFAH1B1, PAK4, PANK2, PARD3, PARN, PBRM1, PBX3,
PCCA, PCDH9, PDE10A, PDE3A, PDE4D, PDLIM5, PDPR, PDSS2, PFKP, PHYKPL, PI4KA, PI4KB, PIR, PKP4, PLAUR, PLCB1, PLD5, PLEKHA7, PLS1, PNISR, POFUT3, POLR2A, POTEF, PPFIA1, PPP6R2,
PRKAR2A, PRKCSH, PRPF40B, PRPF8, PSEN1, PSMD2, PTEN, PTGES3, PTGR1, PTPRF, PTPRK, QKI, RAB1A, RAB22A, RAB3GAP1, RAB3GAP2, RAB6A, RACK1, RAPH1, RASSF3, RBM39, RBM6, RBPMS, REEP5, RERE,
RFX3, RHEB, RHPN2, RIOK3, RNASE3, RNF145, RNF213, RNF34, RNF38, RPAP2, RPL19, RPL36, RPL37, RPL37A, RPL38, RPLP1, RPRD1A, RPS11, RPS6, RRAS2, RSF1, RUFY2, SANBR, SCAF8, SCAMP1,
SCN9A, SDCCAG8, SEC23A, SEL1L3, SEMA3C, SENP6, SERBP1, SERPINE1, SETD7, SETDB1, SHANK2, SHLD1, SHMT1, SKA2, SKIC3, SKIL, SLC2A3, SLC35F5, SLC38A2, SLC38A9, SLC39A11, SLC3A2, SLC44A1, SLK, SLTM,
SMAD2, SMAD5, SMARCA2, SMC1A, SMURF2, SNX13, SOAT1, SOS1, SP3, SPATS2, SPINT2, SPNS1, SPRED2, SPTBN1, SPTLC2, SQSTM1, SRBD1, SRGAP1, SRPK2, SRSF4, ST3GAL2, ST6GAL2, STRN, STX3, STX8,
SVIL, SYAP1, TAF15, TBC1D22A, TBC1D9B, TBCA, TBCE, TBCK, TCF12, TCP11L1, TFPI, TGFBI, THRB, THSD4, THSD7A, TKT, TLE1, TLK1, TLN1, TM4SF20, TMCC1, TMEM156, TMEM87A, TMOD3, TMTC2,
TNFAIP8, TNRC6B, TNS3, TP63, TPD52, TPM1, TPM4, TPT1, TRA2A, TRIM24, TRIM66, TRIO, TRPC4AP, TTC39B, TUG1, TXNDC15, UBE2D2, UBE3C, UNC13B, UQCC1, USP34, USP9X, VIM, VMP1, VRK2,
VSIG10, WAC, WDR44, WIPF2, WTAP, WWP1, YWHAZ, YY1, ZBTB20, ZCCHC7, ZFAND3, ZFX, ZMYM2, ZMYM4, ZMYM5, ZNF207, ZNF33A, ZNF33B, ZNF346, ZNF367, ZNF532, ZNF609, ZNF638, ZSWIM5, ZSWIM7
